# ATP13A2

Organism: Homo sapiens
Source: CM4AI KOLF21J CRISPRi Gene Perturbation Atlas, Harmonizome

Up-regulated genes (219):
MUSTN1, MS4A3, KCND1, CHRND, TRAF5, CDCA4, IL23R, ZBTB42, EFCAB3, SP6, LIME1, NAT8, TMEM236, EFCAB9, STAB1, CMKLR1, ZDHHC11B, ANTXRL, UGT2B4, POP4, LXN, IL31RA, LST1, PMP2, CLDN22,
KCNA5, TREML1, TMEM132E, ATP10B, OTUD6A, DCTN3, GSTT2, ANKFN1, CKM, MST1, UBA7, KLK7, HTR4, UPP2, CFAP47, CYP4B1, SLC12A3, DCAF4L1, FOXN4, RIN1, GLT6D1, TTC22, IGFL3, BLTP3A, MAGED4,
FURIN, ARL11, EBI3, KCNJ4, DKK2, LHX2, AK8, LTB4R, THAP4, CDH10, SYTL4, NSG2, GCNT3, ZNF436, FAM221B, TBCA, GAL3ST2, ANKS4B, TIGIT, UCP3, LHX3, ATP6V0D2, HLA-DMB, HAPLN2, CCR9,
NPFFR1, MESP1, MAFK, FANCM, NFIX, CATSPERD, ZNF660-ZNF197, RAPSN, PALMD, NIM1K, SCN10A, LYG2, MYBPHL, CALR3, SRARP, TIAM1, PTPRQ, FCMR, PLAAT2, PDCD1LG2, SH2D1B, TBC1D10C, RAP2C, SEL1L2, TCF23,
ZNF750, CSMD3, SPMAP2L, ARL5C, WWC3, MAMLD1, SLC22A14, SPMIP10, EIF3CL, SPAG4, DNMT1, CCR6, EPS8L3, LOC124906892, CYP2C8, RTL1, LAMA4, YY2, ARHGAP1, MMAA, COL17A1, HTR3E, ERN2, GPR85, LTN1,
DUSP29, CLDN9, ACKR2, MAS1, MUC1, PRR36, CHRM4, SLC22A25, CHRFAM7A, DPH1, GALNTL5, CLEC4D, INPP4B, PTGDR, ACYP2, BAHCC1, CD160, HRH1, GTF2H1, BRCA1, CCDC28A, MPO, IRF8, TEX46, KLRF1,
ZGLP1, PRSS21, ALLC, CENPF, PEAK3, COL19A1, FAM3D, SERPINB8, ZMYND15, TNR, CPED1, THEM4, PRB2, AQP5, WNT5A, GJA9, CXCR5, NCCRP1, PDK1, NDUFS2, ADPRHL1, MAP2K7, LAMP3, GPR68, PRSS54,
ASCL5, NAV2, C17orf114, HUS1B, HRCT1, ABHD12B, HMGB4, GPAT2, IRX3, PSTPIP1, TBXT, HHIPL2, AGAP1, REELD1, FXYD2, BSX, ANO9, TWIST1, C20orf202, SPRYD7, ZNF835, ENKUR, SPATA3, PCDHGB1, H3C6,
NOX3, SMCO3, PLCL1, MNX1, RRH, MISP3, CIMIP5, CIMIP7, SIM2, SIGLEC11, SAPCD1, NT5DC4, IFITM10, LRTM3, NPR3, GPRC6A, SSTR3, HBM, DOCK5
